ascorbic acid-5407
Homo sapiens, Harmonizome dataset CMAP Signatures of Differentially Expressed Genes for Small Molecules

Set type: small molecule perturbation
Association: gene-small molecule associations by differential expression of gene following small molecule perturbation
Measurement: gene expression by microarray

Increased expression (98):
A1CF, ACVR1B, AKT2, ALDOB, ANXA2P3, ASPSCR1, BORCS6, BTBD8, C1orf105, CACNA1H, CASP1, CLBA1, CLCN4, CLCN7, CLMN, CNOT4, COMT, CORO2B, CRISP2, CSF1, CYP2B7P, CYP2E1, DEF6, DOCK6, DPEP2,
EFNB3, FABP3, FGL1, FMO5, FSCN1, GGA1, GJA4, GPR15, GSPT2, GSTP1, H2BC14, ICOSLG, IFIT1, IGF1R, JHY, KCNAB1, KCNN1, KDM4C, KMT2A, LAMA3, LGALS8, LY6G6C, MAFF, MAGEA1, MAGEC1,
MAOA, MAP4, MAPK8IP3, MBD3, MYO1B, NOX5, NR3C1, OR2F1, PCDHA3, PCDHB6, PLAU, PLCB3, PLCD1, PON1, POU3F2, PPP1R14D, PPP1R37, PPP2R3B, PPP5C, PRELID3A, PTAFR, PVT1, RAD52, RAG1, RBBP9,
RBP4, RHEB, RIMS3, S100A7, SFTPB, SH3BP2, SIK3, SLC14A1, SLC15A1, SLC35A2, SLC39A2, SNCA, SNHG14, STEAP4, TAF1C, TBC1D2B, TSNAXIP1, VPS9D1, VWA5A, WDR62, ZEB1, ZFAND5, ZFTRAF1

Decreased expression (98):
- CES3 (carboxylesterase 3)
- IRF6 (interferon regulatory factor 6)
- DZANK1 (double zinc ribbon and ankyrin repeat domains 1)
- DFFB (DNA fragmentation factor subunit beta)
- ABHD18 (abhydrolase domain containing 18)
- ZNF668 (zinc finger protein 668)
- BTF3P12 (basic transcription factor 3 pseudogene 12)
- EPHX2 (epoxide hydrolase 2)
- FOSL1 (FOS like 1, AP-1 transcription factor subunit)
- BTBD2 (BTB domain containing 2)
- LIN7A (lin-7 cell polarity scaffold A)
- FILIP1L (filamin A interacting protein 1 like)
- ZBTB48 (zinc finger and BTB domain containing 48)
- PDK1 (pyruvate dehydrogenase kinase 1)
- HOXC5 (homeobox C5)
- ZNF136 (zinc finger protein 136)
- BMERB1 (bMERB domain containing 1)
- ZNF282 (zinc finger protein 282)
- KDM5C (lysine demethylase 5C)
- ALPK1 (alpha kinase 1)
- LRP2 (LDL receptor related protein 2)
- DGAT1 (diacylglycerol O-acyltransferase 1)
- DSCAM (DS cell adhesion molecule)
- IRAK4 (interleukin 1 receptor associated kinase 4)
- PCDHGB5 (protocadherin gamma subfamily B, 5)
- OGFRL1 (opioid growth factor receptor like 1)
- MBNL3 (muscleblind like splicing regulator 3)
- NPM3 (nucleophosmin/nucleoplasmin 3)
- PGR (progesterone receptor)
- ZNF250 (zinc finger protein 250)
- LOC390998
- TTLL1 (TTL family tubulin polyglutamylase complex subunit L1)
- CLIC2 (CLIC family member 2)
- TBC1D19 (TBC1 domain family member 19)
- TRPC5 (transient receptor potential cation channel subfamily C member 5)
- ZNF669 (zinc finger protein 669)
- BCAS1 (brain enriched myelin associated protein 1)
- ZNF574 (zinc finger protein 574)
- CCDC88C (coiled-coil and HOOK domain protein 88C)
- OR7E156P (olfactory receptor family 7 subfamily E member 156 pseudogene)
- PAIP2B (poly(A) binding protein interacting protein 2B)
- HSPA1L (heat shock protein family A (Hsp70) member 1 like)
- PTDSS2 (phosphatidylserine synthase 2)
- H2AC16 (H2A clustered histone 16)
- BRINP2 (BMP/retinoic acid inducible neural specific 2)
- GFPT2 (glutamine--fructose-6-phosphate transaminase 2)
- EMSY (EMSY transcriptional repressor, BRCA2 interacting)
- SLIT2 (slit guidance ligand 2)
- ACSL4 (acyl-CoA synthetase long chain family member 4)
- NDUFAF7 (NADH:ubiquinone oxidoreductase complex assembly factor 7)
- RNF126P1 (ring finger protein 126 pseudogene 1)
- AGPAT3 (1-acylglycerol-3-phosphate O-acyltransferase 3)
- HSD17B14 (hydroxysteroid 17-beta dehydrogenase 14)
- PLEKHM2 (pleckstrin homology and RUN domain containing M2)
- CD8A (CD8 subunit alpha)
- ZDHHC14 (zDHHC palmitoyltransferase 14)
- KLK5 (kallikrein related peptidase 5)
- GNG7 (G protein subunit gamma 7)
- NHERF2 (NHERF family PDZ scaffold protein 2)
- SLC3A1 (solute carrier family 3 member 1)
- IGFBP6 (insulin like growth factor binding protein 6)
- SAYSD1 (SAYSVFN motif domain containing 1)
- USP27X (ubiquitin specific peptidase 27 X-linked)
- KPNA4 (karyopherin subunit alpha 4)
- ZNF280D (zinc finger protein 280D)
- LHPP (phospholysine phosphohistidine inorganic pyrophosphate phosphatase)
- STARD13 (StAR related lipid transfer domain containing 13)
- CCDC85C (coiled-coil domain containing 85C)
- NT5DC3 (5'-nucleotidase domain containing 3)
- PIM1 (Pim-1 proto-oncogene, serine/threonine kinase)
- LOC730101 (uncharacterized LOC730101)
- BLNK (B cell linker)
- EGFL7 (EGF like domain multiple 7)
- ZNF442 (zinc finger protein 442)
- CWC25 (CWC25 spliceosome associated protein)
- IPO8 (importin 8)
- PDE12 (phosphodiesterase 12)
- MTERF4 (mitochondrial transcription termination factor 4)
- RTL10 (retrotransposon Gag like 10)
- BCL11B (BCL11 transcription factor B)
- CNGB3 (cyclic nucleotide gated channel subunit beta 3)
- ODAD2 (outer dynein arm docking complex subunit 2)
- TMEM254 (transmembrane protein 254)
- TOM1 (target of myb1 membrane trafficking protein)
- DUSP13B (dual specificity phosphatase 13B)
- INKA2 (inka box actin regulator 2)
- MUL1 (mitochondrial E3 ubiquitin protein ligase 1)
- SNAPC2 (small nuclear RNA activating complex polypeptide 2)
- POM121 (POM121 transmembrane nucleoporin)
- F8 (coagulation factor VIII)
- ANP32A-IT1 (ANP32A intronic transcript 1)
- ERN2 (endoplasmic reticulum to nucleus signaling 2)
- PADI1 (peptidyl arginine deiminase 1)
- ARHGDIG (Rho GDP dissociation inhibitor gamma)
- XAB2 (XPA binding protein 2)
- TUBA3C (tubulin alpha 3c)
- IFI27 (interferon alpha inducible protein 27)
- INO80D (INO80 complex subunit D)
